AC-97-KP88_0.1uM
Homo sapiens, Harmonizome dataset NIBR DRUG-seq U2OS MoA Box Gene Expression Profiles

Dose=0.1uM, 3-(6-(6-Methoxypyridin-3-ylamino)-2-morpholinopyrimidin-4-yl)phenol, Phosphatidylinositol 3-Kinase alpha (PI3Kalpha) Inhibitors;Phosphatidylinositol 3-Kinase delta (PI3Kdelta) Inhibitors targeting PIK3CA, PIK3CD (Novartis, 50908894)

Link: https://pubchem.ncbi.nlm.nih.gov/compound/50908894
Set type: drug perturbation
Association: gene-drug perturbation associations by differential expression of gene following drug perturbation
Measurement: gene expression by RNA-seq

Increased expression (60):
CKLF CST3 RPL32 BUD31 SRP14 HSPB1 RPL31 RPS5 PSMC3 KRT17 CDC20 TIMP1 GAPDH MYL6 PPDPF NDUFA3 CKLF-CMTM1 PAFAH1B3 COX8A NDUFA11 RPLP2 LSM7 EIF4E2 PHGDH RNF114
LAS1L RPS15 ROMO1 RPL18A ASPSCR1 EIF5AL1 ATOX1 UBB UQCC3 PHPT1 NAA10 SNX8 SCAND1 EIF3H TPM2 POLR2L BLVRB RPL18 C19orf33 VPS28 TAGLN NDUFA13 FAU PQBP1 SNRPB
RPL37A UBC UBE2C PCOLCE ATP5ME EDF1 CCT7 JOSD2 ELOB DENND10

Decreased expression (159):
SLC39A9, IFFO2, PRKCH, PIGS, CREG1, HTR1D, DHRS7, DCAF5, MTCH1, YBX3, SRXN1, METTL21A, NIPA1, HIKESHI, PEBP1, PDLIM3, LMBR1, ZNF74, TPD52, PORCN, ATP6V0C, HERC2, SP2, CRELD1, MRE11,
FKBP14, TRIM37, MEAF6, DHRS13, NUMBL, SPIDR, SEPHS1, BCAP31, NFKBID, SUN3, TBC1D10B, ERLIN1, NAIF1, DHRS1, VMP1, PKIG, COPB1, NUDT4, RANBP17, PRKAB1, MED4, TPT1, SP8, CENPU, PTDSS1,
HEMK1, EEF1E1, TRIM38, ARL6IP1, TBCCD1, ASH2L, KIF4A, DCUN1D4, ELF2, GXYLT2, TWIST2, OTUD5, GOLGB1, UBR5, OSTC, APPL2, CHAF1B, ELAVL1, PRPSAP1, VDAC2, ZNF384, GLRX5, HTRA2, TIMM22, HSD17B11,
NEK7, RING1, IER3IP1, ACTN1, HUS1, KMT2E, SLC9A3, BET1, AKT2, RPL12, CREBBP, UXT, EIF5A2, CEP78, DHRS2, CLPTM1L, ZFYVE21, HMGCL, EIF1, MAPK6, WDR3, KDM3B, ASPM, PRCC, STIL,
TNIK, BMP5, MTMR9, ALKBH5, GLS2, ANLN, GRB10, CPOX, TRAM1, MINDY3, LEPROT, RPS4X, PSMD5, ERN1, SULT1A4, MARK4, HMGA2, RGL2, SLU7, ARMC1, SLC25A17, ARPP19, NPHP4, EMILIN2, SP100,
NDUFB5, PSMG2, B2M, KIF2C, SHISA9, RFX2, PRUNE1, SLC31A1, FRYL, TP53I11, ARPC2, RPEL1, TTC38, NME7, METAP2, PANX1, CYB5A, EIF5B, STARD7, REXO4, SUSD6, RABL3, SOAT1, COPA, EAF1,
CAPN15, RNGTT, NR2C2, HP1BP3, METTL2A, SCAF4, HDHD5, TMEM184B, ERLIN2
